Organism: Homo sapiens
Source: Enrichr library LINCS L1000 Chem Pert
Set type: genes differentially expressed after treatment with a drug or compound
Resource: https://clue.io/

Up-regulated or higher (26):
- ANKRD36B (ankyrin repeat domain 36B)
- ARMCX6 (armadillo repeat containing X-linked 6)
- BHLHE40 (basic helix-loop-helix family member e40)
- CA12 (carbonic anhydrase 12)
- CCND1 (cyclin D1)
- CDH2 (cadherin 2)
- CHAC1 (ChaC glutathione specific gamma-glutamylcyclotransferase 1)
- CHI3L1 (chitinase 3 like 1)
- COL11A1 (collagen type XI alpha 1 chain)
- CST7 (cystatin F)
- CXCL8 (C-X-C motif chemokine ligand 8)
- DDIT4 (DNA damage inducible transcript 4)
- FOLR1 (folate receptor alpha)
- HERPUD1 (homocysteine inducible ER protein with ubiquitin like domain 1)
- KDELR3 (KDEL endoplasmic reticulum protein retention receptor 3)
- MYO5C (myosin VC)
- PENK (proenkephalin)
- PITX1 (paired like homeodomain 1)
- RPL10 (ribosomal protein L10)
- RRAGD (Ras related GTP binding D)
- SELENBP1 (selenium binding protein 1)
- SHMT2 (serine hydroxymethyltransferase 2)
- SLC27A2 (solute carrier family 27 member 2)
- ST3GAL5 (ST3 beta-galactoside alpha-2,3-sialyltransferase 5)
- TNFAIP6 (TNF alpha induced protein 6)
- VEGFA (vascular endothelial growth factor A)

Down-regulated or lower (49):
- TBC1D8 (TBC1 domain family member 8)
- PLPP1 (phospholipid phosphatase 1)
- RGS5 (regulator of G protein signaling 5)
- ARID5B (AT-rich interaction domain 5B)
- SFRP4 (secreted frizzled related protein 4)
- NR2F2 (nuclear receptor subfamily 2 group F member 2)
- RNASE6 (ribonuclease A family member 6)
- LGR5 (leucine rich repeat containing G protein-coupled receptor 5)
- UBR7 (ubiquitin protein ligase E3 component n-recognin 7)
- CHIC2 (cysteine rich hydrophobic domain 2)
- FILIP1L (filamin A interacting protein 1 like)
- H2AC25 (H2A clustered histone 25)
- DCLK1 (doublecortin like kinase 1)
- TUBA1A (tubulin alpha 1a)
- CADM1 (cell adhesion molecule 1)
- MAP7 (microtubule associated protein 7)
- DICER1 (dicer 1, ribonuclease III)
- C3 (complement C3)
- OLFM4 (olfactomedin 4)
- PLA2G2A (phospholipase A2 group IIA)
- DEPP1 (DEPP autophagy regulator 1)
- APOD (apolipoprotein D)
- GATA3 (GATA binding protein 3)
- CD99 (CD99 molecule (Xg blood group))
- ARHGAP29 (Rho GTPase activating protein 29)
- EXT1 (exostosin glycosyltransferase 1)
- MAOA (monoamine oxidase A)
- BTG2 (BTG anti-proliferation factor 2)
- DCN (decorin)
- KLF4 (KLF transcription factor 4)
- DLK1 (delta like non-canonical Notch ligand 1)
- IRS2 (insulin receptor substrate 2)
- FABP5 (fatty acid binding protein 5)
- IGF1R (insulin like growth factor 1 receptor)
- CPM (carboxypeptidase M)
- DEGS1 (delta 4-desaturase, sphingolipid 1)
- PCSK1 (proprotein convertase subtilisin/kexin type 1)
- KCTD12 (potassium channel tetramerization domain containing 12)
- SRGN (serglycin)
- STC1 (stanniocalcin 1)
- FAR2 (fatty acyl-CoA reductase 2)
- FABP4 (fatty acid binding protein 4)
- CALML5 (calmodulin like 5)
- SERPINA3 (serpin family A member 3)
- EFNA1 (ephrin A1)
- VWF (von Willebrand factor)
- SGK1 (serum/glucocorticoid regulated kinase 1)
- RTN1 (reticulon 1)
- LYPD3 (LY6/PLAUR domain containing 3)

Set: LJP006 LNCAP 3H-KIN001-043-3.33
